Organism: Homo sapiens
Source: Harmonizome dataset CMAP Signatures of Differentially Expressed Genes for Small Molecules
Set type: small molecule perturbation
Association: gene-small molecule associations by differential expression of gene following small molecule perturbation
Measurement: gene expression by microarray

Increased expression (99):
ACAN, AGER, AKAP8L, AKR1B10, ANKRD7, ARHGEF10, ATP1B2, CASR, CATSPERZ, CCDC181, CD101, CD44, CD52, CFAP69, CLEC2B, CLTA, CPNE7, CSPP1, CTRC, CYLD, CYSLTR1, DENND2A, DGCR8, DOK2, DUOX2,
DUSP10, EIF2AK1, EIF2S2, EPB41L1, ERN1, ERO1B, ETV7, FAIM2, FGB, GJB3, GPR21, H2BC13, HDAC5, HFE, HNF4A, HPGD, HTR4, ING1, INPP4A, KCND3, KCNMA1, KDM5C, KLRB1, KRT9, LUZP4,
MAPK8, MMP11, MYL4, NFATC3, NXF2, OASL, OSBPL10, OSMR, PCDHB13, PDE6B, PDZD2, PEG3, PIK3IP1, PLEKHG3, PPP2R2B, PRKCE, RAB11B, RAB35, RETN, RNF122, RSPH14, SCAPER, SEC24D, SIGLEC6, SLC30A3,
SMAD1, SNAP25, SOS1, SS18, ST6GAL1, SUGP1, TBC1D17, TDRD12, TLX2, TRBC1, TRIB2, TRPC4, TRPV6, TTC38, TUBA4B, UNC93A, UPF3A, URB1, WDFY3, WHRN, WNK1, ZCCHC24, ZFP36L2, ZNF407

Decreased expression (100):
CHML, ACTL8, MBNL3, MXD3, TBC1D2, TESC, CLCF1, ZNF37BP, CCDC9, KRT13, IP6K1, CLDND1, ZNF573, APOD, NCSTN, CTNNBL1, HOXC10, VGF, PGBD5, ARMC6, BCAS1, NCALD, ZSWIM1, SLC17A2, BAG4,
ABL2, SLC35C1, CXADR, SMTN, STRA6, NRSN2, C1orf21, PPL, GALK1, EGFL7, PCDHB8, ITPKC, H1-4, BCL11B, ZNF768, PTPN14, ZNF442, IPO8, PLIN3, VLDLR, APBB3, LRRC61, DMTN, RPL23AP32, GID4,
SLCO4A1, OVGP1, LRP5L, NIPAL2, MED31, IL12RB1, MATCAP2, GEMIN8, HERC3, ATAD5, CHST8, ASPN, NPR3, GRPR, ABI3BP, INCENP, SLC35H1, SFRP5, CAPN5, ZNF35, FKBP1B, TAP1, DNAJA4, CYP1A1, F2R,
SEMA4D, PRRG4, LOC202181, ABCA11P, MNS1, CLCN6, STX5, LOC729164, PRPH, ZNF324, JMJD4, MAP3K8, VCPIP1, BEX4, DYNC2LI1, FAABTP, RP2, MATK, AMH, MADCAM1, MED18, PRELID3A, HOXC5, DDX54, CNN2

Set: dioxybenzone-6478
